# LJP005 MCF10A 24H-NVP-AUY922-10

Organism: Homo sapiens
Source: Enrichr library LINCS L1000 Chem Pert
Set type: genes differentially expressed after treatment with a drug or compound
Resource: https://clue.io/

Up-regulated or higher (138):
SARAF ORAI3 ADGRG1 IFI27 COL1A2 AQP1 PAN2 VWA5A RGS5 STC1 PDCD4 DEFB1 SGCE CRYAB RETREG1 RNASE6 IFITM1 KLHL24 CST3 PBX1 ALCAM PRSS23 PROM1 TFPI HEY1
IFI6 GATA3 GULP1 MAGED2 PLPP3 COLEC12 CYFIP2 GDF15 FZD6 ZMAT3 KDM5B PBXIP1 COL15A1 CALCOCO1 KDM3A MAGEA6 MAN2B1 LAMB2 WDR45 WDTC1 KIF2C GOLGB1 YPEL5 MAGEA3 CD55
GBP2 TRIM22 ATP9A RPS27L DAG1 SULF1 SLC2A3 ZNF91 CBLB ACSF2 NTRK2 XIST PEX11A AGR2 EAPP GPC3 GABARAPL1 NUPR1 TMT1A UCP2 MGP NCOA1 GSN APOD CLU
KRT8 CFD GSTM3 A2M IGFBP3 IL2RB DKK3 CEBPA FCGBP CXCL14 H1-2 C1orf54 MATN2 TPBG BNIP3L RAP1GAP ABHD4 SYNE2 HBP1 PTGER4 PIK3IP1 SELENOP EFNA1 ABCG1 GUSBP3
TGFBR3 PEG10 RARRES1 TRPS1 FAM13A LBH S100A4 ACP5 JAM3 TENT5A LTBP1 FOXO4 LXN GPNMB C1orf115 PIK3R3 IGFBP5 FBLN1 NR3C1 TCIM SULT1A1 RCN1 PCM1 MAF IDS
HLA-DQA1 OLFML2A NEBL SFRP1 MT1F PNRC1 SEMA3B SEMA3G P4HTM LITAF EIF1B ACKR3 PSAP

Down-regulated or lower (89):
ABCE1, ADRB2, BCS1L, CALD1, CCND1, CD24, CDC25A, CDC6, CDCA4, CSTA, CYP1B1, DDX21, DKK1, DNAJC9, DNM1L, DTL, DUSP6, EIF4EBP1, EMP1, EREG, FCN1, FEN1, FGFBP1, FOSL1, GAL,
GAPDH, GINS2, HMGA2, HNRNPAB, HP, HPRT1, IER3, IPO5, JPT1, KIF20A, KRT14, KRT6B, LRP8, LTF, LYN, MCM4, MCM6, MMP7, MUC5B, MYC, NAV3, NME1, NOP16, NPM3, NUP85,
PAICS, PAK1IP1, PARP2, PEA15, PHB1, PHLDA1, PHLDA2, PNP, POLE2, POLE3, POLR3G, PPIF, PRPS1, PSME3, PSMG1, PSPH, PTX3, PUS7, RFC3, RXYLT1, S100A12, S100A2, S100A8, S100A9, SCGB2A1,
SDC1, SERPINA1, SERPINE1, SERPINE2, SNAI2, SRD5A1, SRSF7, STEAP1, TNFRSF12A, TRAPPC3, TUBA4A, TUBB4B, UAP1, UPP1
